Set: Akt1 KO mouse GSE63848 sample 506
Species: Mus musculus
Database: Enrichr library Gene Perturbations from GEO
Study: GSE63848
Set type: genes differentially expressed after knockdown, knockout, mutation or overexpression of the named gene
Resource: http://www.ncbi.nlm.nih.gov/geo/

Up-regulated or higher (413):
Tyrobp, Flrt2, Ahnak2, Calhm5, Tnmd, Lrp1, Cd14, Serpine1, Ctss, H2-Ab1, Fbln2, Nppa, Fn1, Cxcl16, Plcg2, Hspa1l, Eno2, Nrtn, Cybb, Adamtsl2, Fgl2, Gdf15, Svep1, Pcolce, Fstl1,
Pwwp3b, Timp1, Gas2l3, Ada, C1s1, Hspa1a, Otub2, S100a11, Il6, Ckap4, Serpinf1, Adam8, C1qc, B3galnt1, Mfap4, Rassf5, Nuak1, Mafk, Pi16, Frem1, Cyth4, Msn, Septin5, Napepld, Slfnlnc,
Dpysl3, Id4, Postn, Ms4a6d, Adgre1, C4b, Cilp, Crlf2, Kif26b, Thbs4, Olfml3, C1qtnf6, Stx11, Thbs1, 3930401B19Rik, Pira1, Myh7, Fhl1, Zfp146, Akip1, Tubb2b, Cdh11, Sec16b, Nkd2, B4galnt1,
Mpeg1, Fbn2, Igfbp5, Egr2, Dkk3, Ccl21a, Lilrb4a, Col14a1, Gm11627, Clec11a, Slc22a4, Tent5b, Rnase4, Fam124a, Gatm, Pld4, Socs3, Rab32, Fbn1, Drd2, Comtd1, Etv5, Ckmt1, Il33, Hexb,
Amph, Haus8, Ch25h, Ecrg4, Apoe, Dse, Vegfd, Bend4, C3ar1, Litaf, Fzd2, Krt18, Tspan5, Dnajb14, Ly86, Rasl11b, Vgll2, AI256396, Sfrp2, Ndrg4, Ifi27l2a, Hcn1, Cd68, Pir, Lgals3,
Pdgfc, Arhgdig, Lnx1, Clec4a3, Col8a1, Comp, Cda, Bicc1, Clu, C5ar1, Pmepa1, Dio2, Col11a1, Gm13889, Aspn, Nupr1, Cdh22, Plekho1, Tspan17, Gadd45g, Ctsk, Col5a2, Cyb5r1, Ifi205, Ppm1e,
Cela1, Gm8096, Ddit4, Ccl6, Akt1, Loxl3, Nmrk2, Clec4n, C1ra, Cotl1, Ttll7, Ccl12, Itgbl1, Tmem45a, Anxa4, Ms4a7, Enpp1, P4ha1, Cthrc1, Mmp23, Coro1a, Ninl, Hacd4, Tmem176a, Vgll3,
Igfbp6, Ppp1r3c, Pfkp, Klhl29, Sh3bp2, Aldh1a2, Myl9, Prg4, Pdpn, Pamr1, Mgat5b, Tnc, Col5a1, Casp12, Plvap, Slc16a3, Col6a1, Glipr1, Cd300lb, Ecm1, Col6a3, Birc5, Srpx, Plek, Rrp12,
Rcn3, Hsph1, Itgb2, Pla1a, Slc17a7, Hmox1, 2200002D01Rik, Cd48, Map1b, Procr, S100a6, Lcp1, Grk5, Pak3, Epb41l1, P3h2, Gask1b, Npr3, Pla2g4a, Map1a, Pdlim5, Mical1, P2ry6, Pdgfrl, Adamts2,
Ccl2, Csf2rb2, Col3a1, Itgax, Chodl, Pycr1, Uchl1, Basp1, Ccn2, Srpx2, Rtn4, Adora1, Mmp12, Kdelr3, Evi2b, 6330563C09Rik, Fcgr3, Pmaip1, Pdlim2, Prrx2, Myo5a, Gpr65, S100a4, Rcan1, Itih5,
Atp6v0d2, Gm15867, Fxyd6, Hspa1b, Pik3r5, Medag, Capg, Mmp14, Serpine2, Lyz1, Tpbg, Ereg, Efhd2, Hmgn3, Gpr35, Serping1, Ccdc80, Kcnj14, Col6a2, Shc4, Ptn, Clec4d, 1200016E24RIK, Hbegf, Mgp,
Col8a2, Nppb, Thbs2, Rbp1, Gusb, Ccl8, Frzb, Cxcl14, Prkag2, Cytip, 1200015M12Rik, AI413582, Gsta1, Mrc2, Olfm1, Fmod, Tmem119, Mt2, Bgn, Gsg1l, Resf1, Cd44, Lyz2, Slitrk4, Acp5,
Adamts4, Synpo2l, Pirb, Tgfb3, Rabgap1l, Fzd1, Lox, Adcy7, Sprr1a, Wasf1, Cysltr1, Col1a1, Ms4a6c, H2ac23, Fyb1, Fcrl2, Mthfd2, Trim47, Enah, Npl, Nox4, Ugt1a10, Sh3bgrl3, Ctsz, Ccl9,
BC022687, Gpnmb, Tspo, Ltbp2, Gm6788, Cks2, Eln, Foxs1, Slc7a5, Cd74, St14, Tgfb2, Slc41a2, Serpina3n, Fbln7, C1qa, Rab40b, Sfrp1, Mfap5, Slc2a1, Cdkn1a, Ifi202b, Rnf149, Scg2, Crlf1,
Ccdc68, Ifi211, Cst6, Spp1, Tlr2, Cd24a, Angptl4, Cyp1b1, Crispld1, Col1a2, Dsel, Lman1l, Asns, Tm6sf1, Slc15a3, C1qb, Colec12, Thsd7a, Gpx3, Plod2, Cpne2, Cebpa, Meox1, Adam9, AU015263,
Dnm3os, Sbno2, Fxyd5, Fcer1g, Ncf4, Cxcr6, Ccn5, Ace, Plcxd2, Mlana, Myl1, Mcub, Lpar1, Lpxn, Dbn1, Wfdc17, Igf1, Cd52, Loxl1, Cfh, 2900064B18Rik, Pakap, Ptprf, Cpxm1, Aif1,
Fcgr2b, Stbd1, Zdhhc2, Ms4a6b, Sod3, C3, Lpar3, Fstl3, Mmp2, Shisa4, Shisa3, Prkab2, D430019H16Rik

Down-regulated or lower (187):
Mmut Dglucy Sgo2a Yipf7 Lamb3 Gpcpd1 Maob Fgf13 Tmem47 Smco1 Asb14 Efnb3 Dgat2 Dbp Slc38a4 Tcaim 2810416G20Rik Gm19277 Retnla Tmod4 Ctf1 Abhd1 Paqr9 Acot1 Ano10
Plxnb1 H4c8 Amy1 Eci1 Selenbp1 Gbp10 Agtr1a Wnk4 Abcc9 Shld1 Sun3 Ivd Alas2 Gzmm Mlf1 Oxld1 Qsox2 Obscn Klhl23 Myh7b Mlxipl Slc25a34 Zfp612 Ciart Bckdhb
Gcdh Lrrc4b Mylk4 Mtfp1 Cep128 Acat1 Lrtm1 Celsr1 Hlf Rdm1 Rpl3l Cabcoco1 Spryd7 Gpr22 Lgi1 Asb15 Rasl2-9 LOC102639841 Bcat2 Nherf4 Rhd Dhrs11 Rbfox1 Fbp2 Hnmt
Tfpi Il15 LOC100505088 Klf15 Igtp Ung Tcf15 Gnb3 Tbc1d10c H4c3 Ces1d Plin3 Ahrr Pdk2 Tuba8 Phkg1 Kcnv2 Fndc5 Nnt Ift81 Pxmp2 Gstk1 Adhfe1 Lingo3 Pah
Cmtm8 Dbt Psme1 Ppargc1a Myot Cish Efemp1 Bex1 Tcp11l2 B330016D10Rik Mid1ip1 Gpt Irgm2 Doc2g Fcna Tcea3 Irs1 Npc1 Hsd17b10 Spata33 5730409N24Rik Rasd2 Dhrs7c Cpeb3 Usp2
Apbb1 Hopx Slc9a2 Fitm1 Gbp6 Klra3 Tgtp1 2210016H18Rik Rmnd1 Macrod1 Ppm1k Angptl3 Eprn Magix Meig1 Aldh6a1 Ttll1 Gpat3 Frmd5 Acad12 Adipoq Suclg2 Egflam Ppil1 Klhdc1
Sord Ca4 Rtn2 6720475J19Rik Iigp1 Cyp26b1 Pkd2l2 Uqcc5 Trmt5 Pcp4l1 Ech1 A530016L24Rik Lgals4 Atcayos Gm16793 E130119H09Rik Myl7 Kcnq1ot1 Pfkfb1 Penk Gchfr Ca14 Dnajc28 A930018M24Rik Adprhl1
E030016H06Rik Kyat3 Dcaf12l1 Aqp7 Cth Pink1 Hbb-b2 Ybx2 Slc2a12 Asb5 Zfyve21 Ppara
